# BRD-K11795542_-666_MCF7_6.0_h_10.0_um

Organism: Homo sapiens
Source: Harmonizome dataset LINCS L1000 CMAP Signatures of Differentially Expressed Genes for Small Molecules
Set type: small molecule perturbation
Association: gene-small molecule associations by differential expression of gene following small molecule perturbation
Measurement: gene expression by L1000 assay

Increased expression (102):
- 1060P11.3
- ACP3 (acid phosphatase 3)
- ALDH5A1 (aldehyde dehydrogenase 5 family member A1)
- ANGPTL2 (angiopoietin like 2)
- ANXA1 (annexin A1)
- AQP9 (aquaporin 9)
- ARL4C (ARF like GTPase 4C)
- ATF3 (activating transcription factor 3)
- AZGP1 (alpha-2-glycoprotein 1, zinc-binding)
- CASP1 (caspase 1)
- CAV1 (caveolin 1)
- CAV2 (caveolin 2)
- CCN2 (cellular communication network factor 2)
- CD9 (CD9 molecule)
- CDKN1A (cyclin dependent kinase inhibitor 1A)
- CFB (complement factor B)
- CLC (Charcot-Leyden crystal galectin)
- CLEC2B (C-type lectin domain family 2 member B)
- CLIC5 (CLIC family member 5)
- COL1A2 (collagen type I alpha 2 chain)
- COL3A1 (collagen type III alpha 1 chain)
- COL5A2 (collagen type V alpha 2 chain)
- COL6A3 (collagen type VI alpha 3 chain)
- COLEC12 (collectin subfamily member 12)
- CPE (carboxypeptidase E)
- CYB5A (cytochrome b5 type A)
- DHCR24 (24-dehydrocholesterol reductase)
- DHRS3 (dehydrogenase/reductase 3)
- DKK3 (dickkopf Wnt signaling pathway inhibitor 3)
- DOK5 (docking protein 5)
- DPYSL3 (dihydropyrimidinase like 3)
- EIF5A (eukaryotic translation initiation factor 5A)
- EMP1 (epithelial membrane protein 1)
- ENO1 (enolase 1)
- EPAS1 (endothelial PAS domain protein 1)
- EREG (epiregulin)
- FABP4 (fatty acid binding protein 4)
- FBN1 (fibrillin 1)
- FGFR3 (fibroblast growth factor receptor 3)
- FHOD3 (formin homology 2 domain containing 3)
- GJA1 (gap junction protein alpha 1)
- GLO1 (glyoxalase I)
- GPM6A (glycoprotein M6A)
- GSTA1 (glutathione S-transferase alpha 1)
- H1-2 (H1.2 linker histone, cluster member)
- H2BC5 (H2B clustered histone 5)
- HLA-DQA1 (major histocompatibility complex, class II, DQ alpha 1)
- HPSE (heparanase)
- IDO1 (indoleamine 2,3-dioxygenase 1)
- INA (internexin neuronal intermediate filament protein alpha)
- INSM1 (INSM transcriptional repressor 1)
- ITGA4 (integrin subunit alpha 4)
- KCNJ2 (potassium inwardly rectifying channel subfamily J member 2)
- KCNK3 (potassium two pore domain channel subfamily K member 3)
- LCK (LCK proto-oncogene, Src family tyrosine kinase)
- LEF1 (lymphoid enhancer binding factor 1)
- MAOA (monoamine oxidase A)
- MDFIC (MyoD family inhibitor domain containing)
- MEIS2 (Meis homeobox 2)
- MSN (moesin)
- MYC (MYC proto-oncogene, bHLH transcription factor)
- MYOF (myoferlin)
- NDRG1 (N-myc downstream regulated 1)
- NEB (nebulin)
- NELL2 (neural EGFL like 2)
- NID1 (nidogen 1)
- NMU (neuromedin U)
- OLFM4 (olfactomedin 4)
- P3H2 (prolyl 3-hydroxylase 2)
- PCK1 (phosphoenolpyruvate carboxykinase 1)
- PEA15 (proliferation and apoptosis adaptor protein 15)
- PGK1 (phosphoglycerate kinase 1)
- POLR2E (RNA polymerase II, I and III subunit E)
- PRKAR2B (protein kinase cAMP-dependent type II regulatory subunit beta)
- PRTN3 (proteinase 3)
- PSMB9 (proteasome 20S subunit beta 9)
- PTGS1 (prostaglandin-endoperoxide synthase 1)
- PYCARD (PYD and CARD domain containing)
- RCBTB2 (RCC1 and BTB domain containing protein 2)
- RGCC (regulator of cell cycle)
- RPS6KA2 (ribosomal protein S6 kinase A2)
- SCNN1A (sodium channel epithelial 1 subunit alpha)
- SEMA3A (semaphorin 3A)
- SEPTIN10 (septin 10)
- SERPINE2 (serpin family E member 2)
- SLC6A8 (solute carrier family 6 member 8)
- SPARC (secreted protein acidic and cysteine rich)
- SPON1 (spondin 1)
- SST (somatostatin)
- SYT1 (synaptotagmin 1)
- TMEM158 (transmembrane protein 158)
- TMEM45A (transmembrane protein 45A)
- TMSB15A (thymosin beta 15A)
- TPD52 (tumor protein D52)
- TPGS2 (tubulin polyglutamylase complex subunit 2)
- TRIM2 (tripartite motif containing 2)
- TSPAN12 (tetraspanin 12)
- VAMP3 (vesicle associated membrane protein 3)
- VEGFA (vascular endothelial growth factor A)
- VTCN1 (V-set domain containing T cell activation inhibitor 1)
- XIST (X inactive specific transcript)
- ZNF532 (zinc finger protein 532)

Decreased expression (203):
PSMD12, TCN1, MEPCE, RABGAP1, SFN, ARHGEF3, TIMM9, METTL18, RNF6, KEAP1, TDP1, NOL11, LMO2, SLC5A3, CEP350, TBP, USP22, NET1, MED13, ATP1B1, PNN, TLE1, PURA, NR2F2, IGF1R,
RCHY1, IGFBP4, SLC7A1, RIOX1, MCM10, UBE2C, RAE1, WAC, DCLRE1C, WEE1, GRWD1, ZNF443, FOXO3, RAB5A, BLM, EHD1, UPF2, BAZ1A, CHIC2, BARD1, DNMT3B, CDK13, SNAPC1, EXOSC4, ASXL2,
CRK, HOXC6, JMJD6, NKX3-1, SETX, AFF1, TBX2, NUP98, SCYL3, S100A11, HSPA14, NFIB, TNPO1, DDX39A, ZMYM2, ADNP, PATZ1, BASP1, DNAJB1, SIX1, WDR37, ADGRG2, LRIF1, B3GNT1, SOX4,
MAPK6, ASF1A, SPATA2, TDG, ZBTB1, PSPC1, RRP1B, CA12, KPNA2, TESC, GGNBP2, CLK4, RBM15, PFKP, UTP3, ISG20L2, KCNK1, OXSM, WIPF2, PTGDS, RABIF, COIL, SHQ1, KIAA0485, TGIF1,
RAD9A, SLC19A2, BRD3, N4BP2L2, XBP1, TRIM33, ZNF281, PIK3R1, APPBP2, RPL36AL, INTS6, CDC25A, EIF5, LARP4B, IMP3, DKK1, HSPH1, CKS2, FASTKD5, UBE2S, DDX10, KRT7, GOSR1, DDX3Y, CCL19,
SUV39H1, H2AX, TACC1, NRIP1, ABCF3, NCOA3, CDKN3, CHPT1, BRPF1, DBF4, TOP2B, NOTCH2NLA, SLC20A1, CDK7, TNFRSF10B, RAPGEF2, SCAF8, CCNA2, TACC3, TSPYL5, NUP62, PDGFA, PCM1, DHTKD1, GTF2E1,
JADE2, CENPA, SLC6A14, BAMBI, SACS, SETD5, BCL7B, GABPB1, SETD2, CCNF, DEFB1, SCAND1, NXT1, ACBD3, ARID4B, CEP76, SEPHS1, CGRRF1, PLA2G15, ARL4A, KMT5B, RPP38, BLCAP, JADE1, AURKA,
SESN1, TMEM185B, CEBPA, CDCA4, PLK1, ASXL1, TASOR2, RNMT, CNOT4, TXLNA, UBE3A, PPP2R2A, DYRK1A, ADO, KIN, RUFY3, ARHGAP12, PDCD6, USP1, CHSY1, BAG5, PDS5B, IDI1, CDR2, PPM1D,
NFIL3, TSC22D2, KDM2A
